Set: MK2206
Species: Homo sapiens
Database: Harmonizome dataset DeepCoverMOA Drug Mechanisms of Action
Link: https://pubchem.ncbi.nlm.nih.gov/compound/46930998
Set type: drug perturbation
Association: gene-small molecule associations by differential expression of gene following small molecule perturbation
Measurement: protein expression by mass spectrometry

High expression (99):
- NRIP1 (nuclear receptor interacting protein 1)
- APOB (apolipoprotein B)
- PAH (phenylalanine hydroxylase)
- NDFIP1 (Nedd4 family interacting protein 1)
- ITM2C (integral membrane protein 2C)
- NBR1 (NBR1 autophagy cargo receptor)
- SLC16A6 (solute carrier family 16 member 6)
- HMGCS1 (3-hydroxy-3-methylglutaryl-CoA synthase 1)
- TMEM59 (transmembrane protein 59)
- LRP10 (LDL receptor related protein 10)
- FDFT1 (farnesyl-diphosphate farnesyltransferase 1)
- SCD (stearoyl-CoA desaturase)
- SQLE (squalene epoxidase)
- HMGCR (3-hydroxy-3-methylglutaryl-CoA reductase)
- FGFBP1 (fibroblast growth factor binding protein 1)
- NCOA4 (nuclear receptor coactivator 4)
- TSPAN3 (tetraspanin 3)
- IDI1 (isopentenyl-diphosphate delta isomerase 1)
- DEPTOR (DEP domain containing MTOR interacting protein)
- MSMO1 (methylsterol monooxygenase 1)
- ITM2B (integral membrane protein 2B)
- ACSS2 (acyl-CoA synthetase short chain family member 2)
- TAX1BP1 (Tax1 binding protein 1)
- PDCD4 (programmed cell death 4)
- PABIR2 (PABIR family member 2)
- PCSK9 (proprotein convertase subtilisin/kexin type 9)
- PPP1R15A (protein phosphatase 1 regulatory subunit 15A)
- SCNN1A (sodium channel epithelial 1 subunit alpha)
- SERPINE1 (serpin family E member 1)
- DHRS2 (dehydrogenase/reductase 2)
- IFNGR1 (interferon gamma receptor 1)
- F2RL1 (F2R like trypsin receptor 1)
- APOE (apolipoprotein E)
- TNFRSF10D (TNF receptor superfamily member 10d)
- TM7SF2 (transmembrane 7 superfamily member 2)
- LSS (lanosterol synthase)
- RNF149 (ring finger protein 149)
- HSD17B7 (hydroxysteroid 17-beta dehydrogenase 7)
- ERG28 (ergosterol biosynthesis 28 homolog)
- LDLR (low density lipoprotein receptor)
- MAP1LC3B2 (microtubule associated protein 1 light chain 3 beta 2)
- DHCR7 (7-dehydrocholesterol reductase)
- ERBB3 (erb-b2 receptor tyrosine kinase 3)
- CYP51A1 (cytochrome P450 family 51 subfamily A member 1)
- SLC38A2 (solute carrier family 38 member 2)
- FGFR4 (fibroblast growth factor receptor 4)
- DUSP6 (dual specificity phosphatase 6)
- LPIN1 (lipin 1)
- MT2A (metallothionein 2A)
- MVK (mevalonate kinase)
- MAFF (MAF bZIP transcription factor F)
- CD63 (CD63 molecule)
- F2R (coagulation factor II thrombin receptor)
- ACAT2 (acetyl-CoA acetyltransferase 2)
- BMPR1B (bone morphogenetic protein receptor type 1B)
- ACVR1B (activin A receptor type 1B)
- TNFRSF1A (TNF receptor superfamily member 1A)
- NDFIP2 (Nedd4 family interacting protein 2)
- SLC49A4 (solute carrier family 49 member 4)
- CRIM1 (cysteine rich transmembrane BMP regulator 1)
- FDPS (farnesyl diphosphate synthase)
- RNF145 (ring finger protein 145)
- WNT16 (Wnt family member 16)
- IRS2 (insulin receptor substrate 2)
- DHCR24 (24-dehydrocholesterol reductase)
- UGCG (UDP-glucose ceramide glucosyltransferase)
- ABTB1 (ankyrin repeat and BTB domain containing 1)
- PRXL2A (peroxiredoxin like 2A)
- PTTG1IP (PTTG1 interacting protein)
- H1-0 (H1.0 linker histone)
- ELOVL6 (ELOVL fatty acid elongase 6)
- GRB7 (growth factor receptor bound protein 7)
- SC5D (sterol-C5-desaturase)
- PBXIP1 (PBX homeobox interacting protein 1)
- COQ8A (coenzyme Q8A)
- SLC43A2 (solute carrier family 43 member 2)
- GINM1 (glycosylated integral membrane protein 1)
- MVD (mevalonate diphosphate decarboxylase)
- AREG (amphiregulin)
- ABHD3 (abhydrolase domain containing 3, phospholipase)
- FAR1 (fatty acyl-CoA reductase 1)
- APLP2 (amyloid beta precursor like protein 2)
- ARHGEF28 (Rho guanine nucleotide exchange factor 28)
- SQSTM1 (sequestosome 1)
- PLEKHB2 (pleckstrin homology domain containing B2)
- FBXL20 (F-box and leucine rich repeat protein 20)
- PLPP3 (phospholipid phosphatase 3)
- TRIB1 (tribbles pseudokinase 1)
- BCL6 (BCL6 transcription repressor)
- MOSPD1 (motile sperm domain containing 1)
- SLC20A1 (solute carrier family 20 member 1)
- TMEM185B (transmembrane protein 185B)
- SDCBP (syndecan binding protein)
- TMEM200A (transmembrane protein 200A)
- SGMS2 (sphingomyelin synthase 2)
- WIPI1 (WD repeat domain, phosphoinositide interacting 1)
- ITPRIPL2 (ITPRIP like 2)
- AKAP12 (A-kinase anchoring protein 12)
- GRN (granulin precursor)

Low expression (99):
- DNAH5 (dynein axonemal heavy chain 5)
- TMEM97 (transmembrane protein 97)
- VAV1 (vav guanine nucleotide exchange factor 1)
- TTLL4 (tubulin tyrosine ligase like 4)
- ABCA13 (ATP binding cassette subfamily A member 13)
- FBXO31 (F-box protein 31)
- CLN5 (CLN5 lysosomal BMP synthase)
- CCND3 (cyclin D3)
- CDC20 (cell division cycle 20)
- PIGH (phosphatidylinositol glycan anchor biosynthesis class H)
- CCN3 (cellular communication network factor 3)
- ZFP90 (ZFP90 zinc finger protein)
- MOCS2 (molybdenum cofactor synthesis 2)
- PLK1 (polo like kinase 1)
- PDSS1 (decaprenyl diphosphate synthase subunit 1)
- DONSON (DNA replication fork stabilization factor DONSON)
- CCNB1 (cyclin B1)
- SMIM26 (small integral membrane protein 26)
- ARL16 (ARF like GTPase 16)
- ZNF503 (zinc finger protein 503)
- DIPK1B (divergent protein kinase domain 1B)
- ASAH1 (N-acylsphingosine amidohydrolase 1)
- PPP1R15B (protein phosphatase 1 regulatory subunit 15B)
- HNRNPU (heterogeneous nuclear ribonucleoprotein U)
- MAGEA12 (MAGE family member A12)
- KDM6B (lysine demethylase 6B)
- SESN2 (sestrin 2)
- ARHGAP19 (Rho GTPase activating protein 19)
- CENPE (centromere protein E)
- KNSTRN (kinetochore localized astrin (SPAG5) binding protein)
- TRIM16 (tripartite motif containing 16)
- CILP2 (cartilage intermediate layer protein 2)
- RAP1GAP (RAP1 GTPase activating protein)
- MKLN1 (muskelin 1)
- AEN (apoptosis enhancing nuclease)
- PPTC7 (protein phosphatase targeting COQ7)
- SDC1 (syndecan 1)
- DLGAP5 (DLG associated protein 5)
- ZNF724 (zinc finger protein 724)
- CDKN3 (cyclin dependent kinase inhibitor 3)
- TRMT2B (tRNA methyltransferase 2B)
- BUB1 (BUB1 mitotic checkpoint serine/threonine kinase)
- EHF (ETS homologous factor)
- ZNF414 (zinc finger protein 414)
- ALKBH1 (alkB homolog 1, histone H2A dioxygenase)
- ZNF175 (zinc finger protein 175)
- SPAG5 (sperm associated antigen 5)
- CYTH1 (cytohesin 1)
- ID1 (inhibitor of DNA binding 1)
- UBE2S (ubiquitin conjugating enzyme E2 S)
- ENO1 (enolase 1)
- AURKA (aurora kinase A)
- ZUP1 (zinc finger containing ubiquitin peptidase 1)
- RRN3 (RNA polymerase I transcription factor RRN3)
- NIPA2 (NIPA magnesium transporter 2)
- KLK6 (kallikrein related peptidase 6)
- MYNN (myoneurin)
- CCNF (cyclin F)
- TCF3 (transcription factor 3)
- STK17B (serine/threonine kinase 17b)
- FBXO44 (F-box protein 44)
- RRM2 (ribonucleotide reductase regulatory subunit M2)
- BORA (BORA aurora kinase A activator)
- MINDY4 (MINDY lysine 48 deubiquitinase 4)
- OIP5 (Opa interacting protein 5)
- SPNS1 (SPNS lysolipid transporter 1, lysophospholipid)
- ODC1 (ornithine decarboxylase 1)
- ZWINT (ZW10 interacting kinetochore protein)
- PSAT1 (phosphoserine aminotransferase 1)
- TOB2 (transducer of ERBB2, 2)
- ZNF296 (zinc finger protein 296)
- BUB1B (BUB1 mitotic checkpoint serine/threonine kinase B)
- SAPCD2 (suppressor APC domain containing 2)
- SPDL1 (spindle apparatus coiled-coil protein 1)
- MIS18A (MIS18 kinetochore protein A)
- AAGAB (alpha and gamma adaptin binding protein)
- NES (nestin)
- G2E3 (G2/M-phase specific E3 ubiquitin protein ligase)
- FIRRM (FIGNL1 interacting regulator of recombination and mitosis)
- CCNB2 (cyclin B2)
- CCDC138 (coiled-coil domain containing 138)
- CYTH3 (cytohesin 3)
- ARSG (arylsulfatase G)
- BCL2L12 (BCL2 like 12)
- CUEDC2 (CUE domain containing 2)
- KIF2C (kinesin family member 2C)
- ZCCHC2 (zinc finger CCHC-type containing 2)
- SACK1D (scaffolding CK1 anchoring protein D)
- PTTG1 (PTTG1 regulator of sister chromatid separation, securin)
- DBF4 (DBF4-CDC7 kinase regulatory subunit)
- GMDS (GDP-mannose 4,6-dehydratase)
- GPT2 (glutamic--pyruvic transaminase 2)
- KNL1 (kinetochore scaffold 1)
- BMP1 (bone morphogenetic protein 1)
- PROCR (protein C receptor)
- DHRS3 (dehydrogenase/reductase 3)
- FAM86B2 (family with sequence similarity 86 member B2)
- HSF2 (heat shock transcription factor 2)
- FLCN (folliculin)
